Organism: Homo sapiens
Source: Enrichr library Disease Perturbations from GEO
Set type: genes differentially expressed in disease samples or models against controls
Resource: http://www.ncbi.nlm.nih.gov/geo/

Up-regulated or higher (274):
ACTN1 ADGRE5 ADGRG3 ALOX5 ALOX5AP AMPD2 ANKRD11 ANXA1 APMAP APOBEC3A AQP9 ARPC1B ARPC2 ASAH1 ATP6V0B ATP6V0D1 BASP1 BCL6 BTG1 C5AR1 CAP1 CASP8 CCL5 CD14 CD63
CD8A CDC42SE1 CDIPT CEACAM4 CEBPB CEBPD CELF2 CFL1 CFLAR CFP CHI3L1 CHKB CHST15 CLEC7A CLIC1 CMTM6 CNN2 COPZ1 CORO1A COX6B1 CPPED1 CREB5 CSF2RB CSF3R CSNK1G2
CTSC CXCR1 CXCR2 CYP4F3 DDX5 DEFA3 DEFA4 DNAJC7 FAM120A FAU FBXW12 FCGR2A FCGR2C FCGR3B FKSG49 FNDC3B FPR1 FRAT2 FTH1P5 FTL FYB1 GABARAP GABARAPL3 GCA GLIPR1
GLUL GMFG GNAI2 GNB2 GNLY GYPC GZMH H2AC18 H3-3B H3P6 H4C3 HAUS2 HBA1 HBB HCLS1 HLA-A HLA-B HLA-C HLA-E HLA-F HLA-J HMBOX1 HMGB1 HSD17B11 HSD17B12
HSPA1A HUWE1 ICAM3 IFITM2 IFITM3 IGF2R IGHG2 IGK IGLV1-44 IGSF6 IL18RAP IL1R2 IL6R IL7R IRS2 ISG15 KAT6A KDM5D KIAA0232 KIAA0753 KIAA0894 KLHL21 KRT23 LBR LDHB
LILRA6 LILRB2 LILRB3 LITAF LMNB1 LMTK1 LRP10 LRPAP1 LRRFIP1 LSP1 LST1 LTB LYN MANSC1 MBOAT7 MCL1 MGAM MKNK2 MMP9 MORF4L1 MSL1 MSRB1 MTCH1 MVP MX2
MYL12A MYO1F NACA4P NAMPT NCF1C NDE1 NDEL1 NDUFB1 NFKBIA NIBAN1 NINJ1 NKG7 NOTCH2NLA NPIPB5 NR3C1 OPHN1 PACSIN2 PDE4C PECAM1 PGF PHC2 PHF1 PILRA PLBD1 PPIA
PPP1R11 PPP4R1 PRKCB PSAP PSMB9 PTMAP5 PTPRC QPCT RAB27A RAB5IF RAC2 RAF1 RBPJ RCBTB2 RESF1 RGS19 RGS2 RHOG RNASE6 RNF13 RNF130 RPL19 RPL21 RPL27 RPL32
RPL37 RPL38 RPL39 RPL41 RPLP2 RPS15A RPS17 RPS18 RPS19 RPS20 RPS24 RPS26 RPS27 RPS27A RPS29 RPS4Y1 RRAGC RSRP1 RUBCNL RUFY2 RUNX1-IT1 S100A11 S100A6 S100A8 S100A9
S100P SCAF11 SDCBP SEC14L1 SECTM1 SERPINA1 SH3BGRL3 SLA SLC25A5 SLC35E1 SLC38A1 SORL1 SPEN SQOR STAT3 SULT1A1 SULT1A2 TAGLN2 TALDO1 TAOK1 TARP TKT TMBIM4 TMEM164 TMSB4X
TNFAIP6 TNFRSF1A TNFRSF1B TNFSF10 TPT1 TRBC1 TREM1 TRGC2 TUBA1A TUBA1B TUBA1C TXNIP TYROBP UBA52 UBC UBN1 UQCR11 USP4 VNN2 WASHC2C ZDHHC18 ZNF148 ZNF160 ZNF721

Down-regulated or lower (326):
ACTB, ACTG1, ACTR3, ADA2, ADD3, ADGRE1, ADIPOR1, AHSP, ALAS2, ANP32B, ANXA2, ANXA2P2, ANXA5, ANXA6, ARHGDIB, ARL6IP5, ARL8B, ARPC5, ASAP1, ASH2L, ATF4, ATP5F1A, ATP5F1B, ATP5F1E, ATP6V1A,
B2M, BCL11B, BLVRB, BNIP3L, BTF3, C6orf62, CAPN2, CAPNS1, CASP1, CAST, CAT, CCNG1, CCNI, CD247, CD48, CD74, CD9, CDC25B, CHMP3, CHPT1, CLC, COX8A, CPVL, CREG1, CST3,
CTSA, CTSW, CX3CR1, CYAT1, DAZAP2, DDX21, DDX39B, DENND2D, DYNLRB1, EEF1A1, EEF1A1P9, EEF1G, EEIG1, EIF1, EIF1B, EIF2AK1, EIF3D, EIF3E, EIF3G, EIF3H, EIF4A1, EIF4A2, EIF4H, EMP3, ENO1,
EPB42, ESYT1, EVI2B, FBXO7, FCER1G, FCN1, FDFT1, FECH, FNIP1, FOXO3, FTH1, FYN, GABARAPL2, GDI2, GIMAP4, GLRX5, GLYR1, GMPR, GNAS, GPX1, GSPT1, GUK1, GYPB, H2BC12, HBD,
HBG2, HCAR3, HEBP1, HIGD2A, HK1, HLA-DMA, HLA-DPA1, HLA-DQA1, HLA-DRA, HLA-DRB1, HLA-DRB3, HLA-DRB4, HLA-DRB5, HLA-DRB6, HMGN2, HNRNPA1, HNRNPA1P10, HSP90AB1, HSPA5, HSPA8, IFI30, IFITM1, IGF2BP2, IL10RA, IL2RB,
IMPDH2, IRF1, IRF8, IRF9, ITK, JAK1, KARS1, KLF2, KRT1, LASP1, LBH, LCK, LCP1, LDHA, LGALS1, LGALS3, LTA4H, LY86, LYZ, MAL, MARCHF8, MARF1, MAT2B, MCUB, MDH1,
METTL9, MGST3, MKNK1, MKRN1, MNDA, MPP1, MS4A6A, MSN, MT1H, MT1HL1, MT2A, MXI1, MYL12B, MYOM2, NAP1L1, NARS1, NBPF10, NBPF15, NCOA4, NDRG1, NDUFA10, NDUFC2, NFE2L2, NFKB1, NPC2,
NPIPA1, NSA2, NUCLEOLIN, NUDT4, OAZ1, ODC1, PABPC1, PABPC3, PARK7, PCBP1, PFN1, PHB2, PI3, PIP4K2A, PKD1P1, PLAC8, PLEK2, PLSCR3, PMPCB, PNRC1, POMP, PPM1A, PPP1CC, PPT1, PRDX6,
PRF1, PRKACB, PSMA1, PSMA5, PSMC1, PTGES3, PTGIR, R3HDM4, RAB8A, RACK1, RAP1A, RBM38, RBM47, RHOA, RHOB, RIOK3, RLIM, RNF10, RNF11, RNH1, RPIA, RPL10, RPL10A, RPL11, RPL12,
RPL13, RPL13AP6, RPL14, RPL15, RPL18AP3, RPL23A, RPL24, RPL28, RPL29, RPL3, RPL30, RPL36A, RPL37A, RPL4, RPL8, RPL9, RPLP0, RPLP1, RPS13, RPS14, RPS15, RPS16, RPS2, RPS21, RPS25,
RPS3, RPS3A, RPS4X, RPS5, RPS6, RPS8, RPSA, S100A10, S100A12, S100A4, SCPEP1, SDHA, SEC61B, SELENBP1, SELENOF, SELL, SERINC1, SET, SH3BGRL, SIAH2, SIDT2, SKP1, SLC25A3, SLC25A37, SLC25A6,
SLC4A1, SLC7A7, SNCA, SNX3, SOD1, SPCS1, SRGN, SRP14, SRSF9, SSR4, ST13, STAU1, STRAP, SUN2, TATDN2, TBPL1, TCEA1, TERF2, TLR2, TM9SF2, TMA7, TMEM127, TMEM258, TMSB10, TNFAIP8,
TNIP1, TRIM22, TRIM58, TRMT5, TSPAN5, UBB, UCP2, UGP2, UQCRC1, UQCRFS1, USP3, VAPA, VCL, VDAC2, VIM, VTI1B, WBP2, WDR83OS, XIST, XPO1, YBX3, YY1AP1, ZDHHC7, ZFAND5, ZFP36,
ZNF106

Gene set: Parkinson's disease DOID-14330 human GSE6613 sample 788
Study: GSE6613
